Ranolazine_COLO 205
Homo sapiens, Harmonizome dataset Tahoe Therapeutics Tahoe 100M Perturbation Atlas

Ranolazine perturbation in COLO 205 cell line (Tahoe Therapeutics)

Set type: drug perturbation
Association: gene-drug perturbation associations by differential expression of gene following drug perturbation
Measurement: gene expression by RNA-seq

Increased expression (100):
B4GALT5, PTBP3, LRCH1, RNF43, ELF3, B2M, SPTBN1, NRIP1, TXNIP, RHOBTB3, CPEB4, MYO1E, RNF149, TOP2A, MAN1A1, DSCAM, TMEM51, KMT2E, IL20RA, IFNGR1, ZDHHC20, ZFP36L1, TMPRSS4, P4HA1, RPS6,
ZMYM2, EPS8, PHC3, HLA-A, MEIS2, ZMYND8, SREBF2, TC2N, HS2ST1, SPRED1, EIF1, EFHD2, MACC1, ZNF395, ERO1A, PDZD8, MINDY2, PTEN, RASSF6, NPEPPS, STK24, UBAP1, MKI67, NAMPT, KLHL24,
ZNF148, NDRG1, UBE2H, SLC12A2, TMEM62, FHL2, CHST15, PHIP, LIMA1, LUC7L3, HELZ, GBE1, ZNF638, SPRED2, KLF3, CREB3L2, NUCKS1, GPCPD1, MGAT5, HIF1A, LNX1, SREK1, ABHD2, PHLDA1, GPRC5A,
ABCA5, DPP4, ARGLU1, PLEKHA1, SMURF1, SBF2, FOSL2, PIK3C2A, CKAP2, ARB2A, PGK1, YEATS2, RTN4, ARRDC3, PRELID2, ERRFI1, EXOC1, PRRC2C, EHF, ZBTB43, ANKRD12, NEK7, UTY, TMEM245, ATP8B1

Decreased expression (100):
- GMDS (GDP-mannose 4,6-dehydratase)
- EPSTI1 (epithelial stromal interaction 1)
- RNF213 (ring finger protein 213)
- PARP14 (poly(ADP-ribose) polymerase family member 14)
- STAT1 (signal transducer and activator of transcription 1)
- LYZ (lysozyme)
- HSPA5 (heat shock protein family A (Hsp70) member 5)
- SP100 (SP100 nuclear body protein)
- RIGI (RNA sensor RIG-I)
- GCLC (glutamate-cysteine ligase catalytic subunit)
- MX1 (MX dynamin like GTPase 1)
- NPSR1 (neuropeptide S receptor 1)
- ARHGAP26 (Rho GTPase activating protein 26)
- ANXA2 (annexin A2)
- IFIT3 (interferon induced protein with tetratricopeptide repeats 3)
- CHST11 (carbohydrate sulfotransferase 11)
- INTS6 (integrator complex subunit 6)
- MX2 (MX dynamin like GTPase 2)
- PLA2G2A (phospholipase A2 group IIA)
- HCN1 (hyperpolarization activated cyclic nucleotide gated potassium channel 1)
- BTBD9 (BTB domain containing 9)
- SYNE2 (spectrin repeat containing nuclear envelope protein 2)
- STS (steroid sulfatase)
- TSHZ2 (teashirt zinc finger homeobox 2)
- DDX60 (DExD/H-box helicase 60)
- SQSTM1 (sequestosome 1)
- LAMA4 (laminin subunit alpha 4)
- MAML2 (mastermind like transcriptional coactivator 2)
- RABGAP1L (RAB GTPase activating protein 1 like)
- PTMA (prothymosin alpha)
- RAB7A (RAB7A, member RAS oncogene family)
- ZSWIM6 (zinc finger SWIM-type containing 6)
- DDX60L (DExD/H-box 60 like)
- XAF1 (XIAP associated factor 1)
- SPATA13 (spermatogenesis associated 13)
- CTNNA1 (catenin alpha 1)
- RSAD2 (radical S-adenosyl methionine domain containing 2)
- LMO7 (LIM domain 7)
- ITGA6 (integrin subunit alpha 6)
- TRIO (trio Rho guanine nucleotide exchange factor)
- PRKCA (protein kinase C alpha)
- C6orf132 (chromosome 6 open reading frame 132)
- PLSCR2 (phospholipid scramblase 2)
- IFIT2 (interferon induced protein with tetratricopeptide repeats 2)
- IGFBP3 (insulin like growth factor binding protein 3)
- EXT1 (exostosin glycosyltransferase 1)
- ARHGEF38 (Rho guanine nucleotide exchange factor 38)
- CYP3A5 (cytochrome P450 family 3 subfamily A member 5)
- EIF2AK2 (eukaryotic translation initiation factor 2 alpha kinase 2)
- MBNL2 (muscleblind like splicing regulator 2)
- OAS2 (2'-5'-oligoadenylate synthetase 2)
- GOLGB1 (golgin B1)
- TPT1 (tumor protein, translationally-controlled 1)
- MECOM (MDS1 and EVI1 complex locus)
- IGF1R (insulin like growth factor 1 receptor)
- DNAJC15 (DnaJ heat shock protein family (Hsp40) member C15)
- TM4SF19 (transmembrane 4 L six family member 19)
- PMP22 (peripheral myelin protein 22)
- EPHB2 (EPH receptor B2)
- EGR1 (early growth response 1)
- PERP (p53 apoptosis effector related to PMP22)
- LPP (LIM domain containing preferred translocation partner in lipoma)
- ASPH (aspartate beta-hydroxylase)
- MCU (mitochondrial calcium uniporter)
- SSH2 (slingshot protein phosphatase 2)
- TBC1D22A (TBC1 domain family member 22A)
- LDLRAD4 (low density lipoprotein receptor class A domain containing 4)
- CANX (calnexin)
- AGAP1 (ArfGAP with GTPase domain, ankyrin repeat and PH domain 1)
- ADAR (adenosine deaminase RNA specific)
- RRBP1 (ribosome binding protein 1)
- DNAJC3 (DnaJ heat shock protein family (Hsp40) member C3)
- VMP1 (vacuole membrane protein 1)
- ACTG1 (actin gamma 1)
- LAP3 (leucine aminopeptidase 3)
- ATP11A (ATPase phospholipid transporting 11A)
- MAP7 (microtubule associated protein 7)
- PATJ (PATJ crumbs cell polarity complex component)
- NAALADL2 (N-acetylated alpha-linked acidic dipeptidase like 2)
- EZR (ezrin)
- TJP1 (tight junction protein 1)
- PHF3 (PHD finger protein 3)
- TNS4 (tensin 4)
- SAMD9 (sterile alpha motif domain containing 9)
- IRF1 (interferon regulatory factor 1)
- AP3B1 (adaptor related protein complex 3 subunit beta 1)
- MSI2 (musashi RNA binding protein 2)
- APOL6 (apolipoprotein L6)
- APP (amyloid beta precursor protein)
- SIPA1L1 (signal induced proliferation associated 1 like 1)
- FNDC3B (fibronectin type III domain containing 3B)
- ANKRD10 (ankyrin repeat domain 10)
- FBXO39 (F-box protein 39)
- CSTPP1 (centriolar satellite-associated tubulin polyglutamylase complex regulator 1)
- PNPT1 (polyribonucleotide nucleotidyltransferase 1)
- IFIH1 (interferon induced with helicase C domain 1)
- SETX (senataxin)
- SAMHD1 (SAM and HD domain containing deoxynucleoside triphosphate triphosphohydrolase 1)
- ZC3HAV1 (zinc finger CCCH-type containing, antiviral 1)
- FUT8 (fucosyltransferase 8)
